# Tretinoin-156 uM in DMSO-Rat-Primary rat hepatocytes-1d

Organism: Rattus norvegicus
Source: Enrichr library DrugMatrix
Set type: genes differentially expressed in rat or human cells and tissues after a compound
Resource: https://ntp.niehs.nih.gov/drugmatrix/

Up-regulated or higher (257):
Olig1, Glod5, Sec23b, Plpp5, Osgin1, Wars1, Fcf1, Desi2, Manf, Gtpbp2, Bet1, Shfl, Eif3g, Pdk4, Tmem256, C1qbp, Atp6ap2, Pck1, Pgap6, Rbm10, Mat2b, Tfg, Slc17a5, Gspt1, Phb2,
Cisd1, Tmed10, Pum3, Pecr, Ldha, Ndufb11, Decr1, Nme2, Stmp1, Yrdc, Kdelr2, Maml3, Rpl23, Rpl12, Rnasek, Eif4e2, Hspa5, Gpx2, Nploc4, Guk1, Lman1, Reep6, Lypla2, Ptges2, Wdr45,
Ppa1, Rnf10, Stt3b, Srxn1, Mbd3, Prps1, Sdf2l1, Slc38a2, Stbd1, Tmed2, Arfgap3, Atad3a, Cmc1, Iars1, Dph3, Dnajb9, Akr1b15, Uso1, Spcs3, Atp5mc1, Cad, Immt, Lsm8, Ufsp2, Tuba1b,
Utp3, Rnf5, Ube2f, Ap1ar, Dgat2, Tpt1, Abcc2, Rps20, Rab5if, Selenof, Hmga2, Sec22b, Psat1, Casp4, RGD1563521, Ovca2, G6pd, Tmem147, Pnpla2, Tmed7, Psmd4, Tsku, Bud23, Cpt1a, Ssr1,
Hspb8, Atp6v0b, Ssr3, Ipo4, Arf4, Cops4, Dnlz, Cp, Rps10, Ifrd2, Gar1, Rpl6, Pdia3, Sec11a, Ap2m1, Shmt2, Cnn3, Tram1, Hspe1, Ube2z, Anapc5, Rexo2, Slc3a2, Glul, Pdcd2,
Ephx1, Pck2, Cd14, Alb, Creld2, Gnpnat1, Ube2b, Kdelr1, Dohh, Polr2i, Ybx3, Pdia4, Gsta2, Cdkn1a, Ppp2cb, Ncln, Nr0b2, Abcc4, LOC100912041, Rbis, Mat1a, Emc6, Mrps7, Gadd45gip1, Tmem214,
RGD1565157, Gpnmb, Zfp598, Fkbp11, Wdr12, Canx, Tceal9, Bzw1, Imp3, Gmppa, Etf1, Txn1, Eef1b2, Pmm2, Rad23b, Clpx, Rheb, Eif4ebp1, RGD1561181, Rnase4, Cyp1a1, Isyna1, Timm10, Zwint, Cyp26b1,
Sert1, Nop58, Tmed9, Akr7a3, Gphra, Taldo1, Mknk1, Armcx3, Rrp7a, Wbp2, Amigo3, Hadhb, Prp2, Adprs, Cisd3, Ssna1, Phlda3, Ube2g2, Nop9, Psma6, S100b, Mterf4, Smim14, Arl2bp, Serp1,
Nudc, P4hb, Ctsl, Pex39, Kansl2, Rps11, Acox1, Sod2, Hbs1l, Srm, Rbm8a, Ssr2, Mrfap1, Tecpr1, Rab17, Ugdh, Sar1b, Eif2d, Jagn1, Kcna2, Tmem248, Tfrc, Mrps18b, Cxcl1, Gadd45a,
Gars1, Sars1, Sec11c, Fam98a, Magt1, Enc1, RGD1564906, Ciapin1, Acaa2, Psph, Cdv3l1, Psmd3, Jpt2, Fgfr2, Dnajc3, Eif5, Herpud1, Nomo1, Acsl3, Manba, Acsl4, Gstt3, Psma5, Sumo3, Tacr1,
Acaa1b, Yipf5, Gypc, Popdc2, Ntmt1, Dnttip2, Rbbp6

Down-regulated or lower (343):
Fgb, P4ha2, Dio3, S100a16, Tubb4b, Acta2, Dstn, Hp, Cd276, Plcg1, Pgk1, Bex3, Tgm2, Tpm4, Rab11a, Ccl6, Cebpd, Plbd2, Sptbn1, Creg1, Cdo1, Stat3, Palm2akap2, Pgrmc1, Tjp2,
Msmo1, Tagln, Ilk, Anp32a, Wdr1, Ugt2b15, Apoa1, Selenop, A2m, Pmvk, Prdx2, Slc22a18, Btbd2, Glod4, Anpep, Cyb5a, Rbp1, Akr1a1, Mtarc2, Tmem183a, Itgb1, Akr1c14, Rhoc, Auh, Pgam1,
Orm1, Rps6, Selenbp1, Cyp2c22, Slc16a3, Mgmt, Comt, F10, Jun, Lamp1, Mpc1, Rbbp7, Txndc12, Prr13, Esd, Mal2, F5, Tspan3, Hmgn1, Ninj1, Apoa2, Azgp1, Gpm6a, Bach1, Nme3,
Degs1, Pttg1ip, Dnpep, Nr1h4, Dpp4, Klf6, Txndc15, Mgat1, Cfi, Apoc1, Cdh1, Rps19, Tes, Cyp1a2, Tsc22d1, Lamp2, Lhpp, Cox5a, Acta1, Il1rap, Gusb, Tm4sf4, Clu, Enpp3, Ybx1,
Apoe, Psme1, Gc, Ppfibp1, Fads3, Cstb, Sdhb, Cryab, Cdipt, Prelid1, Slc25a3, Bmp1, LOC685548, Fam162a, Pdlim5, Lyplal1, Lipc, Cd302, Cavin3, Tcea3, Vkorc1, Sqor, Sult1a1, Hnrnpk, Atp5mc3,
Uqcrh, Dync1i2, Sae1, Cxcl9, Rras, Echdc2, Ostf1, Iftap, Tyrobp, Rida, UGT1A6, Itih4, Cnp, Pigr, Khk, Skap2, Ctsf, Ebpl, Serpina3m, Rpl39, Hprt1, Plod1, Apoa5, Cldn3, Spp2,
Enpep, Cpb2, Plaat3, Tmem43, Cyp2e1, Serpina3c, Nfe2l2, Cyp3a18, Ppp2r1b, Urah, Tmem176a, Egln1, Proc, Babam2, Paqr6, Trak2, Psmd2, Cd63, Hcfc1r1, Aifm1, Dcakd, Serping1, RT1-Da, Map2k5, Tbca,
Slc2a1, Tnfrsf12a, Hsd17b6, Qprt, Rnf128, Rpsa, Sod1, Alcam, C4bpa, Rnls, Lrpap1, Dhrs1, Ldhal1, Hnrnpa1, Cacul1, Snw1, Vtn, Bnip3l, Calm2, Ugp2, Npc2, Rps8, Aldh3a2, Selenow, Zfp36l1,
Prdx1, Puf60, Pyroxd2, HSD3B, Cops6, Flna, Ndfip1, Lurap1l, Lgals3bp, Atp5mc2, Ccni, Col18a1, Slc2a2, Gbe1, Sh3bgr, Tln1, Serpina3n, Rras2, Plat, Rpl10, Hrg, Arl6ip5, Sdhd, Calm3, Dsp,
Ethe1, Asgr1, Rarres2, Msrb1, Nsdhl, Slc39a4, Tsen34, Pon1, Serpina10, Pdk1, Tmem50a, Atp5f1c, Vmp1, Cd1d1, Agrn, Itih3, Alad, Rps3a, Tcp1, Egln3, Wbp1l, Pawr, Cyp2c11, Cd74, Tagln2,
C2, Cast, Pkdcc, Hacd2, Apcs, Rnf130, Fabp1, Psma2, Cav1, Nlgn2, Arhgap8, Sult1e1, Srd5a1, Cfl1, Fam120a, LOC100910973, Ywhah, Plg, Pdlim1, LOC120101643, Myadm, Rab11fip5, Usp14, Rnaset2, Pah,
Pkp2, Gldc, Nedd4, Gamt, Aldoc, Pfdn1, Nipsnap3a, Adm, Gclc, Havcr1, Ca3, Sorbs2, Psme2, Avpr1a, Eif3h, Fth1, Rhoa, Anxa5, Mif, Dlc1, Mrpl18, Trap1, Slc31a2, Bsg, Anapc11,
Hmox1, Wfdc2, Ndufaf8, Myh9, Lsr, Adi1, Usp18, Npm1, Serpinb9, Oas1k, Ube2r2, Rdh11, Ube2l6, Hikeshi, Hmgn3, Psmb9, Upb1, Dynll1, Nupr1, Ccn2, C13h1orf115, Agt, Fcgrt, Maob, Pnp,
C4bpb, Mgat4b, Irf7, Itm2c, Ptgr1, Tmem41a, Cideb, Bri3, Ndufb7, Hao2, Ndrg1, Znrf1, Dnase2b, Ndufa5, Crym, Cr1l, Resf1, Slc40a1
